Set: spermidine
Species: Homo sapiens
Database: Harmonizome dataset LINCS L1000 CMAP Chemical Perturbation Consensus Signatures
Description: A triamine that is the 1,5,10-triaza derivative of decane. (Chemical Entities of Biological Interest Ontology, CHEBI_16610)
Set type: small molecule perturbation
Association: gene-small molecule associations by differential expression of gene following small molecule perturbation
Measurement: gene expression by L1000 assay

Increased expression (4):
DFFB, MTA1, GP5, MYO7B

Decreased expression (4):
- STUB1 (STIP1 homology and U-box containing protein 1)
- UBQLN2 (ubiquilin 2)
- DNAJA3 (DnaJ heat shock protein family (Hsp40) member A3)
- SUV39H1 (SUV39H1 histone lysine methyltransferase)
